# CPC005 A549 24H-budesonide-10.0

Organism: Homo sapiens
Source: Enrichr library LINCS L1000 Chem Pert
Set type: genes differentially expressed after treatment with a drug or compound
Resource: https://clue.io/

Up-regulated or higher (89):
- ACAA2 (acetyl-CoA acyltransferase 2)
- ADGRG1 (adhesion G protein-coupled receptor G1)
- ADRA1A (adrenoceptor alpha 1A)
- AGRN (agrin)
- AHCYL2 (adenosylhomocysteinase like 2)
- AKT3 (AKT serine/threonine kinase 3)
- ALDOB (aldolase, fructose-bisphosphate B)
- ANP32A (acidic nuclear phosphoprotein 32 family member A)
- APEH (acylaminoacyl-peptide hydrolase)
- APOBEC3A (apolipoprotein B mRNA editing enzyme catalytic subunit 3A)
- APOBEC3B (apolipoprotein B mRNA editing enzyme catalytic subunit 3B)
- ARFIP1 (ARF interacting protein 1)
- ARID5B (AT-rich interaction domain 5B)
- ARPC2 (actin related protein 2/3 complex subunit 2)
- ASB4 (ankyrin repeat and SOCS box containing 4)
- ASMT (acetylserotonin O-methyltransferase)
- ATG9A (autophagy related 9A)
- ATOSB (atos homolog B)
- ATP2B1 (ATPase plasma membrane Ca2+ transporting 1)
- ATP6V0E1 (ATPase H+ transporting V0 subunit e1)
- AURKA (aurora kinase A)
- BBS4 (Bardet-Biedl syndrome 4)
- BCKDHB (branched chain keto acid dehydrogenase E1 subunit beta)
- BCL6 (BCL6 transcription repressor)
- BNIP3 (BCL2 interacting protein 3)
- BTBD2 (BTB domain containing 2)
- BTF3P11 (basic transcription factor 3 pseudogene 11)
- BUB1 (BUB1 mitotic checkpoint serine/threonine kinase)
- CCDC144A (coiled-coil domain containing 144A)
- CCHCR1 (coiled-coil alpha-helical rod protein 1)
- CCKBR (cholecystokinin B receptor)
- CENPM (centromere protein M)
- CERS4 (ceramide synthase 4)
- CGREF1 (cell growth regulator with EF-hand domain 1)
- CPSF7 (cleavage and polyadenylation specific factor 7)
- CREB3L1 (cAMP responsive element binding protein 3 like 1)
- CUL5 (cullin 5)
- CYP1A2 (cytochrome P450 family 1 subfamily A member 2)
- CYTH1 (cytohesin 1)
- DDB2 (damage specific DNA binding protein 2)
- DPH2 (diphthamide biosynthesis 2)
- DYRK1B (dual specificity tyrosine phosphorylation regulated kinase 1B)
- EGOT (eosinophil granule ontogeny transcript)
- EPS15 (epidermal growth factor receptor pathway substrate 15)
- EPS8 (EGFR pathway substrate 8, signaling adaptor)
- FN1 (fibronectin 1)
- GABBR2 (gamma-aminobutyric acid type B receptor subunit 2)
- HES1 (hes family bHLH transcription factor 1)
- IFNA2 (interferon alpha 2)
- IL16 (interleukin 16)
- IL1R2 (interleukin 1 receptor type 2)
- ITGB3 (integrin subunit beta 3)
- KIF1B (kinesin family member 1B)
- LAMB4 (laminin subunit beta 4)
- LAP3 (leucine aminopeptidase 3)
- LGI1 (leucine rich glioma inactivated 1)
- NOL3 (nucleolar protein 3)
- NPBWR2 (neuropeptides B and W receptor 2)
- NPEPL1 (aminopeptidase like 1)
- NR2F6 (nuclear receptor subfamily 2 group F member 6)
- OPRM1 (opioid receptor mu 1)
- PHKA1 (phosphorylase kinase regulatory subunit alpha 1)
- PKLR (pyruvate kinase L/R)
- PLS1 (plastin 1)
- PMP22 (peripheral myelin protein 22)
- PMPCA (peptidase, mitochondrial processing subunit alpha)
- PNLIPRP2 (pancreatic lipase related protein 2 (gene/pseudogene))
- POLD4 (DNA polymerase delta 4, accessory subunit)
- PPP1R14D (protein phosphatase 1 regulatory inhibitor subunit 14D)
- PPP2R5B (protein phosphatase 2 regulatory subunit B'beta)
- RARB (retinoic acid receptor beta)
- RASGRF1 (Ras protein specific guanine nucleotide releasing factor 1)
- REEP4 (receptor accessory protein 4)
- RIPOR1 (RHO family interacting cell polarization regulator 1)
- RNH1 (ribonuclease/angiogenin inhibitor 1)
- RPA1 (replication protein A1)
- RREB1 (ras responsive element binding protein 1)
- SHTN1 (shootin 1)
- SLC26A1 (solute carrier family 26 member 1)
- SLC5A6 (solute carrier family 5 member 6)
- ST3GAL6 (ST3 beta-galactoside alpha-2,3-sialyltransferase 6)
- TIPARP (TCDD inducible poly(ADP-ribose) polymerase)
- TMEM132A (transmembrane protein 132A)
- TMEM59L (transmembrane protein 59 like)
- TMT1A (thiol methyltransferase 1A)
- TRIM13 (tripartite motif containing 13)
- VPS26C (VPS26 endosomal protein sorting factor C)
- WNT7A (Wnt family member 7A)
- WSB2 (WD repeat and SOCS box containing 2)

Down-regulated or lower (71):
- PCLAF (PCNA clamp associated factor)
- KDM3A (lysine demethylase 3A)
- PWP1 (PWP1 homolog, endonuclein)
- NOS3 (nitric oxide synthase 3)
- TSPAN4 (tetraspanin 4)
- ALX3 (ALX homeobox 3)
- CFAP68 (cilia and flagella associated protein 68)
- DTX2 (deltex E3 ubiquitin ligase 2)
- MEST (mesoderm specific transcript)
- CARMIL1 (capping protein regulator and myosin 1 linker 1)
- MEAK7 (MTOR associated protein MEAK7)
- PTGDR2 (prostaglandin D2 receptor 2)
- EHMT1 (euchromatic histone lysine methyltransferase 1)
- IGHA1 (immunoglobulin heavy constant alpha 1)
- COG7 (component of oligomeric golgi complex 7)
- CD3E (CD3 epsilon subunit of T-cell receptor complex)
- BCAR3 (BCAR3 adaptor protein, NSP family member)
- FKBP2 (FKBP prolyl isomerase 2)
- CALY (calcyon neuron specific vesicular protein)
- BCAT1 (branched chain amino acid transaminase 1)
- PRPF18 (pre-mRNA processing factor 18)
- ZNF83 (zinc finger protein 83)
- C6orf62 (chromosome 6 open reading frame 62)
- CACNB2 (calcium voltage-gated channel auxiliary subunit beta 2)
- SH3BP5 (SH3 domain binding protein 5)
- TOP2A (DNA topoisomerase II alpha)
- AGPAT4 (1-acylglycerol-3-phosphate O-acyltransferase 4)
- AKT1 (AKT serine/threonine kinase 1)
- ULK2 (unc-51 like autophagy activating kinase 2)
- ZNF91 (zinc finger protein 91)
- ZNF821 (zinc finger protein 821)
- CCL5 (C-C motif chemokine ligand 5)
- ITIH4 (inter-alpha-trypsin inhibitor heavy chain 4)
- CYP2E1 (cytochrome P450 family 2 subfamily E member 1)
- BAD (BCL2 associated agonist of cell death)
- XBP1 (X-box binding protein 1)
- CEP76 (centrosomal protein 76)
- CDKN2D (cyclin dependent kinase inhibitor 2D)
- CMAS (cytidine monophosphate N-acetylneuraminic acid synthetase)
- ADAP2 (ArfGAP with dual PH domains 2)
- NOSIP (nitric oxide synthase interacting protein)
- PROS1 (protein S)
- BTBD7 (BTB domain containing 7)
- RMC1 (regulator of MON1-CCZ1)
- NR3C1 (nuclear receptor subfamily 3 group C member 1)
- CDK7 (cyclin dependent kinase 7)
- BNIP3 (BCL2 interacting protein 3)
- CUL4B (cullin 4B)
- EIF4EBP1 (eukaryotic translation initiation factor 4E binding protein 1)
- CHERP (calcium homeostasis endoplasmic reticulum protein)
- ZNF862 (zinc finger protein 862)
- AGPAT3 (1-acylglycerol-3-phosphate O-acyltransferase 3)
- CYBB (cytochrome b-245 beta chain)
- LDLRAP1 (low density lipoprotein receptor adaptor protein 1)
- EGFR (epidermal growth factor receptor)
- CD164 (CD164 molecule)
- ABCA6 (ATP binding cassette subfamily A member 6)
- ANAPC5 (anaphase promoting complex subunit 5)
- PRAF2 (PRA1 domain family member 2)
- CETN1 (centrin 1)
- GJA5 (gap junction protein alpha 5)
- ABCA5 (ATP binding cassette subfamily A member 5)
- CLPTM1 (CLPTM1 regulator of GABA type A receptor forward trafficking)
- GTF2E2 (general transcription factor IIE subunit 2)
- DNAH9 (dynein axonemal heavy chain 9)
- JPT2 (Jupiter microtubule associated homolog 2)
- ITGB5 (integrin subunit beta 5)
- KIF14 (kinesin family member 14)
- ABHD6 (abhydrolase domain containing 6, acylglycerol lipase)
- RALGDS (ral guanine nucleotide dissociation stimulator)
- HSPG2 (heparan sulfate proteoglycan 2)
